Set: LJP006 HS578T 3H-radicicol-3.33
Species: Homo sapiens
Database: Enrichr library LINCS L1000 Chem Pert
Set type: genes differentially expressed after treatment with a drug or compound
Resource: https://clue.io/

Up-regulated or higher (41):
- ASNS (asparagine synthetase (glutamine-hydrolyzing))
- AUTS2 (activator of transcription and developmental regulator AUTS2)
- BAG3 (BAG cochaperone 3)
- C4BPA (complement component 4 binding protein alpha)
- CD52 (CD52 molecule)
- CHI3L1 (chitinase 3 like 1)
- CRYBG1 (crystallin beta-gamma domain containing 1)
- DDIT4 (DNA damage inducible transcript 4)
- DNAJA1 (DnaJ heat shock protein family (Hsp40) member A1)
- DNAJB1 (DnaJ heat shock protein family (Hsp40) member B1)
- DNAJB2 (DnaJ heat shock protein family (Hsp40) member B2)
- ERAP1 (endoplasmic reticulum aminopeptidase 1)
- FBP1 (fructose-bisphosphatase 1)
- HAPLN1 (hyaluronan and proteoglycan link protein 1)
- HERPUD1 (homocysteine inducible ER protein with ubiquitin like domain 1)
- HMGN3 (high mobility group nucleosomal binding domain 3)
- HMOX1 (heme oxygenase 1)
- HSPA1A (heat shock protein family A (Hsp70) member 1A)
- HSPA6 (heat shock protein family A (Hsp70) member 6)
- HSPA8 (heat shock protein family A (Hsp70) member 8)
- HSPD1 (heat shock protein family D (Hsp60) member 1)
- HSPE1 (heat shock protein family E (Hsp10) member 1)
- HSPH1 (heat shock protein family H (Hsp110) member 1)
- JMJD6 (jumonji domain containing 6, arginine demethylase and lysine hydroxylase)
- MAL (mal, T cell differentiation protein (MAL blood group))
- MAN1A1 (mannosidase alpha class 1A member 1)
- OAT (ornithine aminotransferase)
- PAPSS2 (3'-phosphoadenosine 5'-phosphosulfate synthase 2)
- PLBD1 (phospholipase B domain containing 1)
- PMAIP1 (phorbol-12-myristate-13-acetate-induced protein 1)
- RETREG1 (reticulophagy regulator 1)
- RGS2 (regulator of G protein signaling 2)
- SEMA3C (semaphorin 3C)
- SFTPA2 (surfactant protein A2)
- SFTPC (surfactant protein C)
- SLC2A3 (solute carrier family 2 member 3)
- SPR (sepiapterin reductase)
- TRIM22 (tripartite motif containing 22)
- TSPO (translocator protein)
- UCP2 (uncoupling protein 2)
- ZNF586 (zinc finger protein 586)

Down-regulated or lower (44):
AHCYL1, AREG, ATG3, CALML5, COL4A5, DCLK1, EGR3, EREG, F2RL1, FADS2, FAM107A, FST, HES1, HOMER3, IER3, LMCD1, LRIG1, MAP7, NFKBIA, NPY1R, NRN1, OXA1L, PALLD, PPP3CA, PRDX2,
RBP1, RNF144A, RRAGD, S100P, SCG2, SCGB1D2, SERPINB2, SLC1A1, SNAP25, SNX7, SPP1, TCN1, TFF1, TGFBR3, TIPARP, TNC, TRDV3, UBE2E1, ZBED2
